# BA-31-AB30_0.01uM

Organism: Homo sapiens
Source: Harmonizome dataset NIBR DRUG-seq U2OS MoA Box Gene Expression Profiles
Set type: drug perturbation
Association: gene-drug perturbation associations by differential expression of gene following drug perturbation
Measurement: gene expression by RNA-seq

Dose=0.01uM, Avosentan, Endothelin ETA Receptor Antagonists targeting EDNRA (Novartis, 9912992)

Increased expression (5):
- S100A2 (S100 calcium binding protein A2)
- TMEM151B (transmembrane protein 151B)
- RPL35A (ribosomal protein L35a)
- RPL38 (ribosomal protein L38)
- NME1 (NME/NM23 nucleoside diphosphate kinase 1)

Link: https://pubchem.ncbi.nlm.nih.gov/compound/9912992
